CPC002 HA1E 24H-jlk 6-10.0
Homo sapiens, Enrichr library LINCS L1000 Chem Pert

Set type: genes differentially expressed after treatment with a drug or compound
Resource: https://clue.io/

Up-regulated or higher (32):
APOE ACO2 GZMH ARPC2 HTR5A ARHGAP28 ABHD2 DIPK2B DTNB C12orf43 ACTB DTNA DDX27 LIG3 KRT5 NR0B2 IL12A CCHCR1 RNMT GPRASP3 RASGRF1 ACD CASP6 TG ARG2
DNAI2 ATP6V1F IGHM ATN1 NR0B1 HAVCR1 FBXO24

Down-regulated or lower (73):
ALG6 EIF3M DCAF8 FAM53B CCDC30 RENBP TMED10 ABCA5 EPS8L2 DHRS2 CIZ1 GTF2I CLIP1 GGA2 DAAM2 PTK2B CD47 CLTA TANC2 CD7 PLSCR1 HBB PPFIBP2 NPR1 NAV2
ALDH18A1 NRXN2 STAMBP KIAA0509 HTT ADAM18 BCLAF1 CLCNKB CTSZ CEP72 CATSPERG XBP1 CYP4A11 FAM135A BCL2L1 RGS10 CTDP1 ASAH1 JUN ABCC6 TALDO1 CLEC7A GABBR2 APC2 NOTCH1
PRB1 C2 IER3IP1 CPA2 IL22RA1 EBF2 FTSJ1 RSRP1 ATAD2 CHRNB1 CDC14B IDH3G GRIP2 ARPC4 ENPP1 PGRMC1 CREBBP B9D2 HNRNPA3 ARHGAP33 EFCAB14 GATD3 ADCY2
